Organism: Homo sapiens
Source: Enrichr library Sciplex Drug Perturbation Signatures 2025
Set type: genes differentially expressed after treatment with a drug or compound
Resource: https://jaspar.elixir.no/

Up-regulated or higher (500):
AACS, ABCC1, ABL2, ABLIM1, ABTB3, ACACA, ACADVL, ACER3, ACTG1, ACTN4, ADAM32, ADAR, AFG2A, AHCY, AK1, AKAP10, AKR1B1, AKR1B10, AKR1C2, ALDH1A1, ALDH3A1, AMBRA1, ANO10, ANO6, ANXA1,
ANXA4, AOPEP, AP1S3, APPBP2, ARB2A, ARHGAP11B, ARHGAP18, ARHGEF3, ARID1A, ASAP2, ASH1L, ASXL2, ATAD2, ATG10, ATG14, ATXN10, AUH, AVEN, B4GALT5, BANP, BASP1, BAZ1B, BCL2L1, BDNF, BLTP1,
BRCA1, BRCA2, BRIP1, C2CD3, CALM2, CALU, CAMK2D, CANX, CAPZA2, CARMIL1, CBX5, CCND1, CCNT1, CCNY, CCT3, CCT5, CD151, CD81, CDK13, CDK6, CDR2, CEACAM6, CENPK, CENPP, CEP128,
CEP55, CERCAM, CFAP44, CFH, CHAF1A, CHD8, CHD9, CHMP2A, CKAP4, CLSPN, CMPK1, CNNM1, CNTN1, COG8, COL5A2, COPE, COX5A, CSE1L, CSNK1G1, CST3, CYP24A1, DAG1, DCAF10, DCBLD2, DCTN2,
DDX17, DDX56, DENND5B, DHDDS, DHX15, DHX8, DHX9, DIAPH1, DIAPH2, DIAPH3, DIP2B, DLGAP3, DNAJC5, DNM3, DNMT1, DOCK10, DOCK5, DST, DSTN, DUSP16, DYNLL1, EBF1, ECT2, EEIG1, EGLN1,
EIF2B2, EIF4G3, EIF5B, ELF3, EMP2, ENO1, EP400, ERC2, EVI5, EXT1, EZH2, FAF1, FANCA, FANCI, FAR1, FARSB, FDPS, FGD4, FLNB, FOXJ3, FRS2, FTH1, FTSJ3, GALNT2, GAPDH,
GCFC2, GDF15, GINM1, GINS1, GIT1, GNAQ, GNB2, GNPDA1, GPHN, GPHRA, GPX2, GRIN2B, GSK3B, GSTCD, GTF2IRD1, GTF3C2, GULP1, H1-10, HCFC1, HDAC4, HDAC8, HDGFL3, HEATR5A, HELLS, HERC4,
HMGA1, HNRNPA2B1, HNRNPC, HNRNPR, HSPBP1, HYOU1, IARS1, IFT74, IGF2BP1, IGF2BP3, INO80, ITGB3BP, ITM2B, JMJD6, JUP, KATNBL1, KIAA1671, KIF11, KIF14, KIF18A, KIF3A, KIF5B, KMT2A, KMT2E, KNTC1,
KPNA4, KRT18, KRT8, KRT81, KSR1, KTN1, LARP4B, LASP1, LHFPL2, LIN52, LMNA, LOC112694756, LPP, LRBA, LRIG1, LRPAP1, M6PR, MAGI3, MAP7, MAPK14, MAPKAP1, MARK2, MARK3, MATN2, MAVS,
MBTD1, MCM4, MDM4, MED13, MED13L, METTL2A, METTL6, METTL8, MFHAS1, MGST3, MIS18BP1, MKI67, MLXIP, MPG, MPRIP, MRPL30, MRPS34, MRRF, MRTO4, MSL1, MUC13, MUSK, MYEOV, MYLK, MYO1B,
MYO1E, MYO5C, MYOF, N4BP1, NAA25, NAA50, NBDY, NCAPD2, NCAPG, NCAPG2, NCOA2, NDUFS1, NEDD4L, NEDD9, NEIL3, NEK9, NIPBL, NLN, NME1, NOLC1, NR2C1, NR6A1, NRP2, NSMCE2, NUCKS1,
NUDCD3, NUP155, NUP62, NUP88, NUP98, OLA1, OSBPL10, OSBPL3, OST4, PACS1, PALS1, PARN, PBX1, PCM1, PDE3B, PDE4B, PDZD8, PFN1, PHB1, PHF14, PHGDH, PI4KA, PIBF1, PIEZO1, PIF1,
PIGG, PILRB, PKM, PKN2, PLCE1, PLEKHA6, PLEKHM2, PLOD1, PLPBP, PLSCR4, PLXNA2, POLA1, POLE2, POLK, POLR1A, POLR3A, POTEF, POU2F1, PPFIBP1, PPIB, PPP1R12B, PPP1R9A, PPP2R2C, PPP2R5E, PRAG1,
PRKAR1B, PRR12, PRRC2C, PSMA5, PSMD1, PSME3IP1, PSME4, PTCD3, PTMS, PTOV1, PUM1, PUM3, QTMAN, RAB34, RAD51C, RASSF6, RBFOX2, RBFOX3, RBL1, RBMS1, RIPK2, RNF43, RNGTT, RPL27, RPL29,
RPL4, RSF1, RSPO3, RSRC1, RTN3, RUSC2, S100A10, S100A11, S100A4, SACM1L, SAMD4A, SASH1, SCAPER, SCYL2, SDHB, SEC31A, SEMA3C, SEPTIN11, SET, SETD2, SETD5, SETX, SFT2D2, SH3D19, SH3PXD2A,
SH3RF1, SIPA1L3, SLC23A1, SLC25A13, SLC25A3, SLC35F3, SLC35H1, SLC38A6, SLC3A2, SLC41A2, SLC5A6, SLC7A11, SLC9A7, SLIT3, SMG1, SMG5, SMIM44, SMYD3, SNRPA, SNRPB, SNX29, SOCS4, SP3, SPATS2L, SPC25,
SPECC1, SPIDR, SPRED1, SSBP2, SSH2, ST3GAL2, STIM1, STRBP, STT3B, SUCLG2, SUMO1, SUZ12, SYMPK, SYNE2, SYNGAP1, TACC1, TAF2, TANC1, TANGO6, TBC1D31, TBC1D4, TBC1D5, TBCE, TCF7L2, TECPR2,
TGFB1, TGIF1, THOC2, TIAL1, TIMP2, TLE1, TMCC1, TMED10, TMEM117, TMEM245, TMEM39A, TMPO, TNFRSF1A, TNPO1, TNS3, TOR1AIP2, TPI1, TPM2, TPX2, TRAM1, TRIP12, TRNT1, TSPAN14, TSPAN15, TSPAN4,
TTC1, TTC17, TTC33, TUBD1, TXN2, TXNDC12, UACA, UBAC2, UBASH3B, UBE2N, UBP1, UGDH, UHRF2, UQCC3, USP15, USP32, USP37, USP7, UVRAG, VASP, VCP, VEZT, VGLL4, VKORC1L1, VOPP1,
VPS13A, VPS72, VRK1, WAC, WDHD1, WDR53, WDR62, WWC1, WWC3, XPO4, YBX3, YJU2B, YWHAE, ZBTB38, ZFAND3, ZFHX3, ZFHX4, ZFX, ZMYND8, ZNF217, ZNF236, ZNF407, ZNF507, ZNF704, ZSWIM6

Down-regulated or lower (499):
ABCC3, ABHD3, ABR, ACTR3, ADAM10, ADGRE5, AFF1, AFF4, AHNAK2, AKAP12, ALDH2, ANAPC1, ANKRD27, ANKRD28, ANXA11, APP, ARHGAP1, ARHGAP5, ARHGDIA, ARID4A, ARIH1, ARRB1, ARSL, ASAH1, ASPH,
ATF4, ATOSA, ATP1B1, ATP2A2, ATP6V1E1, ATP8B1, ATRN, ATXN1, ATXN3, BCAS1, BCAS3, BCL11B, BHLHE40, BICDL1, BIRC6, BMPR1B, BRAF, BRD4, BRWD3, BTBD3, BTBD9, CA12, CACNA1D, CACNA2D1, CACNB2,
CACNG8, CADM2, CAMK2N1, CAMKMT, CARNMT1, CASTOR2, CCDC88A, CCDC91, CCT4, CD109, CD44, CD55, CDC42BPA, CDK5RAP1, CDK8, CEP170, CHD7, CHKA, CLASP1, CLDN2, CLSTN1, CLU, CMIP, CNTNAP3B, COP1,
COPB2, COQ10B, CP, CPEB4, CPLANE1, CREB1, CREM, CRYBG3, CSDE1, CSNK2A2, CSTPP1, CTBP2, CTNNA1, CTSA, CUX1, CWF19L1, CYP4F3, CYRIB, DAPK1, DCAF5, DCP1A, DDX46, DEAF1, DHRS3, DHRS7B,
DHX29, DIP2C, DIS3L, DMXL2, DNAAF5, DNAAF9, DNAH14, DOCK4, DPP9, DSG2, DSPP, DTNB, EFL1, EFNA5, EHBP1, EIF3K, ELL2, EML4, EP300, EPB41L4A, EPRS1, ESYT2, ETNK1, ETV6, EXOC6B,
EZR, FAF2, FAM107B, FAM13B, FAM177A1, FAM222B, FARS2, FBXL2, FBXL20, FBXO17, FBXW11, FBXW2, FBXW7, FCGBP, FDFT1, FGA, FGB, FLOT2, FN1, FNDC3A, FNDC3B, FOSL2, FRYL, GABRB3, GAK,
GBE1, GLYR1, GMDS, GNB1, GNG12, GPATCH2, GPATCH8, GPCPD1, GPD2, GPRIN3, GRAMD1A, H3-3B, HEATR5B, HECTD1, HELZ, HIP1, HKDC1, HNRNPA1, HNRNPL, HNRNPM, HNRNPU, HSD17B11, HSD17B12, HSDL2, HSP90B1,
IBTK, IFT88, IGF2BP2, IGFBP3, IGFBP4, IGSF1, ILF3, IMMP2L, INPP4B, IQSEC2, ITGAV, ITGB1, ITPRIPL2, JAK1, JARID2, JMJD1C, KANSL1, KAT6A, KAT6B, KCMF1, KDM2A, KDM5B, KHDC4, KHDRBS1, KIAA0319L,
KIF13B, KIF21A, KLF6, KMT5B, KYNU, LAPTM4B, LARP1, LDLRAD4, LGALS12, LGR4, LIMD1, LIPH, LITAF, LONP2, LPGAT1, LRIG2, LRMDA, LRP10, LRP6, LRP8, LSM14A, LTBP1, MACF1, MACROD2, MAGED1,
MAGT1, MAML3, MAP2K5, MAP3K14, MAP4K4, MAPK6, MCM3AP, MCU, MDH2, MDM2, MEGF9, MEIS2, MEIS3, METTL16, MFF, MIB1, MISP, MKLN1, MLLT3, MORF4L1, MTCL1, MTHFD1L, MTUS1, MUC5B, MYCBP2,
MYO10, MYO1D, MYO6, MZT2A, NBAS, NCOA3, NCOR2, NEDD4, NEK7, NEMF, NF1, NFAT5, NFATC2IP, NFIA, NFIB, NFKB1, NHS, NIN, NIPSNAP2, NMRAL1, NPC1, NPM1, NQO1, NR1D2, NR4A1,
NRG1, NRP1, NSMAF, NUDC, NUDT19, NUFIP2, NUP153, NUP210, OGA, OPHN1, OTUD4, PAFAH1B1, PAPPA, PARP4, PATJ, PCDH9, PCDHB16, PCED1B, PCNX2, PCNX4, PCYOX1, PDE10A, PDE4D, PDE7A, PDIA3,
PER2, PHF20, PHKA2, PHLDB2, PIK3CA, PIK3CB, PIKFYVE, PIN4, PITPNA, PLAUR, PLD3, PLS1, PMEPA1, PMS1, POC1B, PON2, PPP1R13B, PPT1, PRKAA1, PRKCA, PRKCSH, PRRC2B, PRTG, PSD3, PSMA4,
PSMD11, PSMF1, PTBP3, PTGES3, PTGR1, PTGS2, PTK2, PTPN13, PTPN9, PTPRF, PTPRJ, PVR, QRICH1, R3HDM1, RAB6A, RABEP1, RABGAP1L, RAD23B, RAI14, RALGAPA1, RALGAPA2, RAP1GAP2, RB1CC1, RBM23, RBM39,
RCOR3, RDH10, REEP3, RERE, RFX7, RHOA, RHPN2, RICTOR, RNASE1, RNF103-CHMP3, RNF213, ROBO1, RPH3AL, RPL13A, RPL15, RPL19, RPL23, RPL30, RPL32, RPL6, RPLP0, RPN2, RPRD2, RPS12, RPS17,
RPS18, RPS19, RPS2, RPS23, RPS27A, RPS3, RPS6, RPS6KB1, RPS7, RPS8, RPS9, RREB1, RRP7A, RYBP, SANBR, SCD, SCFD1, SCMH1, SDHC, SEC11A, SEC22C, SEL1L3, SEPTIN6, SEPTIN9, SFTPA2,
SH3KBP1, SKIC3, SLC12A2, SLC20A1, SLC22A3, SLC2A1, SLC35D2, SLC35G2, SLC37A3, SLC38A1, SLC38A10, SLC38A2, SLC38A7, SLC38A9, SLC39A11, SLC7A5, SLC9A8, SMAD2, SMARCC2, SMOC1, SNRNP200, SNRNP70, SOCS6, SP100, SPAG9,
SPRED2, SQSTM1, SRRM2, ST3GAL3, SUMO2, SUPT6H, SYAP1, TATDN1, TBC1D8, TCP11L1, TFPI, TGM2, THADA, THRB, THSD7A, TLK1, TLK2, TM4SF1, TM4SF4, TMC5, TMEM131, TMEM51, TMEM87A, TMTC2, TNRC6A,
TNRC6B, TOM1L2, TOP2B, TPD52, TPM4, TPT1, TRIM28, TRIM44, TRIM66, TRIO, TRPC1, TRPC4AP, TRPM7, TSEN2, TTC28, TTF2, UBAP2, UBB, UBE2D2, UBE2R2, UBN2, UBR1, UBTF, ULK2, UNC13B,
USP53, USP8, USP9X, VAPA, VDAC2, VPS54, VWA8, WDFY3, WRN, WWOX, XPNPEP3, XRCC5, XRN1, XRRA1, YWHAG, YWHAZ, ZBTB20, ZC3H13, ZFR, ZHX2, ZNF207, ZNF33A, ZNF518A, ZNF609

Gene set: A549 GLESATINIB(MGCD265) 100NM 24H
